ISG15
Homo sapiens, Enrichr library LINCS L1000 CRISPR KO Consensus Sigs

Set type: genes differentially expressed after knockdown, knockout, mutation or overexpression of the named gene
Resource: https://maayanlab.cloud/sigcom-lincs/#/Download

Up-regulated or higher (246):
DHFR, CCNB1, RPS4Y1, ZDHHC4, SDC2, LMNB2, BCL11B, SCGB1A1, CCNF, HGSNAT, INPP5F, RERE, NPM3, SLC37A4, B4GALT6, CRLF1, DLST, DHCR7, CD2, SREBF2, APPL1, LBR, LSM5, ADK, PACSIN3,
SMARCD1, FLRT3, TYRO3, RRM1, RANBP1, MMP12, FANCL, CD1B, SPRED2, ACP6, ACACA, NIPSNAP2, ANP32A, HNRNPA0, CBR3, ALDH1A2, HMGB2, NOTCH3, GINS2, PFKL, CBX5, LIG1, OIP5, GRAMD4, THYN1,
SFTPB, BARD1, GABBR1, SSX2IP, SFTPC, CD3E, CPVL, NME4, RBMX, CNPY3, RPRD2, PRUNE2, NCAPD3, LRRN3, ALDH2, LTB, TSPYL5, MAOA, CEP55, DEK, GDI2, BCL7B, FKBP10, SUZ12, THAP12,
CD1C, TCF7, HADH, WIF1, DLGAP5, SORBS2, DCK, NFATC3, MOXD1, PPP3CB, CD3D, KIF11, FLOT2, HS3ST1, PCSK1N, KIF20A, IL2RG, CD1A, ITGAE, SELL, PDIA3, EPN2, TNC, CIT, ARFGAP3,
TRAF4, WWOX, GSTA4, ALDH3A2, CUL4B, LPXN, PRKCB, CYFIP2, POLE2, CSE1L, FGFR3, SALL2, ESRP2, CLNS1A, ENO2, LMO3, LTA4H, CD1E, SCAMP1, ATXN10, ELOVL6, WNT5B, OSBPL8, LYZ, RAD23B,
ACAT2, PIMREG, EPCAM, ENO1, KMO, HOXC6, CCNB2, FCMR, CDC42EP3, GALNT11, BPIFA1, CDC42EP4, PCGF2, GSTT1, RNASE6, PKP4, SSBP3, SSBP2, LMNB1, TRAPPC3, MCOLN1, KIFC1, IQCE, ALCAM, UNC13B,
CCNA2, GNAQ, AMD1, CXCR4, RPS6KA2, CKB, RETREG1, STEAP1, NELL2, CES1, ENC1, SIRT3, NDRG3, HOXC10, COG7, TNFAIP8, INSIG1, BCL11A, HMGCR, CPB1, SHTN1, SPC25, KIF15, PIK3R1, TAF15,
NUSAP1, PAK1, BSPRY, DHCR24, TLK1, SVIL, ALDH7A1, GRK6, RAB25, PGAM1, AUTS2, VWA1, SLC5A6, NTS, HS2ST1, HMGN2, CYP1B1, BCLAF1, TMC5, NQO1, BIRC5, FADS2, HAUS4, LGALS2, UNC119B,
CDC45, NUCKS1, DCXR, TOP2A, PCP4, IRX5, FASN, ALDOC, RUBCNL, MAP3K5, SLC2A4RG, CA9, NUDT1, NPAT, CEMIP, CABIN1, ZNF32, GPR183, SEC23A, SV2A, ID4, TTLL1, GNPTAB, CAND1, CDK1,
FOXM1, ZNF266, MAPK1, TRMT5, CCNB1IP1, SRC, PRUNE1, CD200, CENPF, CETN2, CDCA4, RACGAP1, PRKCA, AKAP7, POLDIP3, NREP, IMPA2, KIF1B, GLOD4, TRPM4, SFTPA2

Down-regulated or lower (244):
ABCA8, ACKR3, ADAMTS5, ADIPOQ, ADIRF, AKR1B1, ALDH1A1, AMIGO2, AQP1, AREG, ASPA, ASPN, ASS1, BTG2, C1S, C3, CA2, CAV1, CCL2, CCL8, CCNG2, CD14, CD163, CD36, CD55,
CD93, CDKN1A, CEBPB, CFB, CFD, CFH, CHAC1, CHST15, CILP, CLIC5, CLU, COL15A1, COL3A1, COL5A2, CP, CPM, CRCT1, CRK, CRYAB, CST1, CTSL, CX3CR1, CXCL10, CXCL14, CXCL5,
CXCL8, CYB5R1, CYP2J2, DCN, DHRS2, DNAJA3, DUSP6, DUSP7, E2F2, ECM2, EEF1A2, EGFL6, EGR1, EGR3, EHD3, EIF2S3, ELOB, EPB41L3, F13A1, F2RL1, FABP4, FABP5, FHL2, FKBP11, FMO1,
FN1, FNDC3B, FOXO1, FSTL1, FTH1, GADD45A, GAS1, GJA1, GPX1, GREM1, GULP1, HBP1, HMOX1, HSD17B2, HSPA1A, HSPA2, HSPB1, HSPB8, ID3, IER5, IFI27, IFI44L, IFI6, IFIT1, IFIT3,
IFITM1, IGF2BP3, IL18, IL1RN, IL32, IL6, INHBB, INHBE, IRF7, ISG15, KLF5, KLHL41, KRT14, KRT17, KRT23, L1CAM, LEPROT, LGI1, LIMS1, LMO2, LOXL2, LRRC17, LUM, LXN, MAGEA3,
MAGEA6, MAP1LC3B, MAP3K7CL, MECOM, MET, MFAP5, MITF, MMP1, MOSPD1, MS4A4A, MT1E, MT1G, MT1H, MT1HL1, MT1X, MTUS1, MVP, MX1, MXI1, MXRA5, MYBPC1, MYC, MYL2, MYOF, MYOT,
MYOZ2, NNMT, NRCAM, NUAK1, OLFML2A, PALMD, PARP12, PCK1, PDGFD, PDGFRL, PFKFB3, PIEZO2, PLA2G2A, PLAAT3, PLAU, PLK2, PLTP, PMAIP1, POLD4, PPIF, PPL, PROCR, PRSS23, PSCA, PTX3,
PVALB, RAB9A, RAPGEF2, RBM34, RET, RFTN1, RGS13, RGS16, RGS5, RHOBTB3, RND3, RRAD, RSAD2, RTN2, RUNX1T1, S100A2, S100A8, S100A9, SAMSN1, SCGB2A1, SERPINB2, SERPINB5, SFRP1, SFRP4, SGCE,
SGK1, SLC20A1, SLC26A3, SLC2A5, SLC30A1, SLC31A2, SLC38A1, SLC39A14, SLN, SLPI, SNAI2, SOD2, SPARCL1, SPINK1, SPP1, SRPX, STC2, STOM, TAC1, TAGLN, TAP1, TCIM, TCN1, TFPI, THBS2,
TIMM22, TLE1, TM4SF1, TMEM176B, TNFAIP6, TNFRSF10B, TNFSF10, TNNC1, TNNT1, TNS3, TPBG, TRIM22, VPS4B, VSIG4, WDR7, ZBED2, ZCCHC2, ZFHX4, ZNF91
